Organism: Homo sapiens
Source: Harmonizome dataset RummaGEO Drug Perturbation Signatures
Set type: drug perturbation
Association: gene-drug perturbation associations by differential expression of gene following drug perturbation
Measurement: gene expression by RNA-seq

Increased expression (1542):
AAK1, AASDHPPT, AATF, ABCB7, ABCC3, ABHD17B, ABHD6, ABHD8, ABLIM1, ACER3, ACOT1, ACSL1, ACSL3, ACTN4, ACTR8, ACVR1, ADAM10, ADGRG1, ADGRG3, ADGRL1, ADHFE1, ADSS2, AFDN, AGAP1, AGBL3,
AGFG1, AGFG2, AGO1, AGPAT1, AGPS, AGRN, AHCTF1, AHCYL2, AIPL1, AKAP3, AKAP6, AKTIP, ALDH8A1, ALG3, ALG8, ALKAL2, ALKBH3, ALKBH8, AMMECR1, ANKRD13A, ANKRD17, ANKRD22, ANO1, ANO6, ANO7,
ANO8, ANXA2, AP1M2, AP1S3, AP5M1, APBA3, APBB1, APEH, APP, APPL1, APTX, AQP2, ARAP2, ARF4, ARHGAP18, ARHGAP26, ARHGAP27, ARHGAP6, ARHGDIB, ARHGEF18, ARHGEF3, ARHGEF37, ARHGEF5, ARHGEF9, ARID1B,
ARID3C, ARIH2, ARL6IP5, ARMC1, ARSJ, ARSK, ARV1, ASIC1, ATAD1, ATG12, ATG16L1, ATG4A, ATP13A3, ATP13A5, ATP2A2, ATP2C1, ATP5MF-PTCD1, ATP5PF, ATP5PO, ATP6V0A2, ATP6V0B, ATP6V0E1, ATP6V1B2, ATP6V1E1, ATRX,
ATXN2L, AURKAIP1, AUTS2, AZGP1, B2M, B3GALNT2, B3GALT6, B3GNT2, B3GNT9, B4GALT1, BAG1, BBOX1, BBS2, BCAR3, BCL2L13, BFAR, BFSP1, BGN, BHLHE40, BIRC2, BKGD, BMP2K, BNIP2, BOP1, BPHL,
BRCC3, BRD7, BRWD3, BSCL2, BST2, BTBD19, BTN3A3, C11orf24, C14orf39, C19orf47, C1GALT1, C1orf116, C1orf122, C1orf198, C1orf50, C22orf23, C2CD4A, C2CD4B, C5orf15, C5orf22, C6orf132, C6orf15, CAB39, CACUL1, CALCRL,
CALR, CALU, CAMKMT, CAMSAP1, CAMSAP2, CANX, CAP1, CAPN10, CAPN2, CAPSL, CAPZA2, CASP3, CASP4, CAVIN4, CBFB, CBY3, CC2D1A, CC2D2B, CCAR1, CCDC102B, CCDC107, CCDC126, CCDC127, CCDC146, CCDC160,
CCDC43, CCDC50, CCDC6, CCDC66, CCDC91, CCDC92, CCDC97, CCND3, CCNQ, CCSER1, CCSER2, CCT8, CD2AP, CD320, CD59, CD7, CD72, CD82, CDADC1, CDAN1, CDC34, CDC42EP1, CDC42EP2, CDCP1, CDK12,
CDK5RAP1, CDK7, CDKL3, CDKN2A, CDKN2B, CDS2, CEBPZOS, CELF4, CEP170, CEP19, CEP20, CEP57, CES3, CFAP298, CFAP68, CFAP97, CHCHD10, CHCHD6, CHMP7, CHORDC1, CHSY1, CHUK, CIAPIN1, CISD1, CKLF,
CKLF-CMTM1, CLASP1, CLCN2, CLDN12, CLDN7, CLDN8, CLIC2, CLIP1, CLK4, CLPTM1L, CLTA, CMC4, CMPK1, CMTM1, CMTM6, CMTM8, CNEP1R1, CNKSR1, CNN2, CNN3, CNOT1, CNOT8, COA6, COASY, COL4A6,
COLEC10, COLEC12, COQ9, COX7B, COX8C, CPA5, CPEB4, CPNE1, CPTP, CRTC1, CRY1, CRYBB2, CSGALNACT1, CSNK1A1, CSNK1G2, CSPG5, CSTB, CSTF2T, CTAGE8, CTDSPL, CTIF, CTNND1, CTSZ, CUL3, CUL5,
CWF19L2, CXADR, CXCL10, CXXC1, CYBA, CYP2F1, CYP39A1, CYP4Z1, CYRIB, CYSTM1, DAG1, DAGLB, DBT, DCAF1, DCUN1D1, DCUN1D5, DDA1, DDAH1, DDIT4, DDR1, DDRGK1, DDX18, DDX41, DDX52, DDX55,
DEDD2, DEGS1, DENND11, DENND5B, DENND6A, DEPP1, DESI2, DGKD, DGLUCY, DHDDS, DHX36, DHX58, DIS3L2, DIXDC1, DKC1, DLG1, DLGAP3, DLGAP4, DMWD, DNAI4, DNAJA1, DNAJA2, DNAJB11, DNAJB9, DNAJC3,
DNAJC5B, DNASE2, DNM1L, DNM2, DNTTIP2, DOCK1, DOHH, DPH5, DPH7, DR1, DRAM2, DTNB, DTNBP1, DTX2, DUSP14, DUSP22, DUSP3, DUSP4, DUSP5, DVL1, DYNC1H1, DYNLL1, E2F3, E2F5, EBPL,
EDEM2, EDN2, EEF1AKMT4, EEFSEC, EFCAB14, EFCAB5, EFCAB7, EFHD1, EFNB1, EFNB2, EGFL7, EGFLAM, EGR1, EHD1, EHD2, EHD4, EHF, EID2, EIF3D, EIF3I, EIF3J, EIF3L, EIF4A2, EIF4G1, ELAVL2,
ELF3, ELL2, ELMO3, ELOC, EMC10, EMD, ENOX1, ENPP4, ENTPD1, EPAS1, EPHB3, EPHX1, EPRS1, ERAP2, ERC1, ERCC1, ERCC6, ERP27, ERRFI1, ESRP1, ESRRA, ESYT2, ETNK1, ETV1, ETV5,
EVPL, EXOC5, EXOSC10, EXOSC7, EXT2, EZR, F8A2, F8A3, FADD, FAIM2, FAM124B, FAM13B, FAM199X, FAM229B, FAM3A, FAM3C, FAM43A, FAM50A, FAM50B, FARP2, FASTKD5, FAT1, FBLN5, FBXL18, FBXL6,
FBXO30, FBXO32, FBXO41, FBXO9, FBXW10B, FBXW11, FERRY3, FGD6, FGF1, FGL2, FHIT, FITM1, FKBP14, FKBP1A, FLAD1, FLNA, FLOT1, FMO3, FN3KRP, FNBP1L, FNDC11, FNDC3A, FNDC3B, FNDC8, FNTA,
FOSB, FOXF2, FOXJ3, FOXO1, FOXO3, FRMD4B, FRRS1, FRYL, FUOM, FUT2, FUT3, FUT9, FXR1, FXYD5, FYRD1, G3BP1, G3BP2, GABRA3, GABRQ, GALM, GARIN5A, GAS2L2, GATA6, GCC1, GCNT2,
GDPD5, GET3, GFM1, GHDC, GJC3, GLMP, GLRB, GLRX, GLS2, GM2A, GMIP, GNB1L, GNE, GNG12, GNL3, GNPAT, GNPDA1, GNPDA2, GOLGA4, GOLGA7, GOLGA8B, GOLIM4, GOLPH3, GOLT1A, GOLT1B,
GPATCH11, GPCPD1, GPRC5B, GPX1, GRAMD1A, GRAMD1B, GRAMD1C, GRAMD2B, GRHL1, GRSF1, GSDMD, GSK3A, GSK3B, GSTK1, GSTT2, GSTT2B, GTF2A2, GTF2B, GTF3C4, GUCY1A1, GUCY1B1, GYS1, HACD2, HBP1, HBS1L,
HDAC4, HDAC8, HDIP1, HEATR3, HECTD3, HEMK2, HERPUD1, HFE, HIRA, HIVEP2, HLA-C, HMGCR, HMGXB3, HOOK2, HOXB3, HOXC10, HOXC13, HS3ST1, HS6ST2, HSBP1L1, HSD11B1L, HSD17B12, HSF2, HSP90AA1, HSP90AB1,
HSPA1A, HSPA4, HSPA8, HSPH1, HYAL2, HYAL3, ICE2, ICMT, ID1, ID3, IDH1, IDH3B, IFI30, IFI44, IFNAR1, IFNGR2, IFRD2, IGFBP3, IKBKG, IL17RE, IL36R, ILDR1, ILRUN, IMPA1, INF2,
INPP5B, INTS11, INTS7, INTU, IPMK, IPO13, IPO8, IRF2, ISYNA1, ITCH, ITGA3, ITGA6, ITGB6, ITPA, ITPRID2, JADE1, JAG1, JPT1, KANK4, KASH5, KATNBL1, KCNH7, KCNK2, KCTD1, KDELR1,
KDM4A, KDSR, KIAA1191, KIAA1217, KIAA1671, KIAA2013, KIF3A, KIF3B, KIF9, KLC3, KLF16, KLF17, KLF3, KLHDC10, KLHL18, KLHL26, KLK4, KMO, KMT5B, KPNA1, KPNA3, KRABD3, KRABD4, KRT7, KRT74,
KRT9, KRTDAP, KTN1, KYAT1, L3MBTL1, LAD1, LAMA2, LAMP1, LAPTM5, LAS1L, LDHD, LDLR, LDLRAD3, LDLRAP1, LEMD2, LEPROT, LGALS3, LIMA1, LIMCH1, LIPE, LIX1L, LMAN2L, LMLN, LMOD3, LMTK3,
LOC102724023, LOC102724560, LONRF3, LPCAT4, LPP, LRCH3, LRCH4, LRP6, LRRC4, LRRC57, LRRC61, LRRC8B, LRRFIP1, LSG1, LSM10, LSR, LTBR, LTF, LTN1, LTV1, LY9, LYPLA2, LYRM7, LYSMD4, LYST,
LZTS3, MAB21L4, MACC1, MAFB, MAGI1, MAGT1, MAMLD1, MAN2A1, MAN2A2, MANBAL, MAP1S, MAP2K1, MAP3K6, MAP3K7CL, MAP4, MAP4K5, MAP7D1, MAPDA, MAPK1, MAPK13, MAPK14, MAPK9, MAPKAPK3, MAPKBP1, MARCKSL1,
MARK4, MARVELD3, MAST2, MB21D2, MBD1, MBD4, MBOAT2, MCL1, MCM3AP, MCOLN1, MCTS2, MDFI, MECP2, MED12, MED15, MED17, MED19, MED27, MEF2A, MEF2C, MEIS2, METTL2B, METTL8, MEX3C, MFF,
MFN1, MFN2, MFSD12, MFSD2A, MGAM2, MGARP, MGAT4B, MGP, MIB2, MICALL1, MIER1, MIGA1, MINAR1, MINDY2, MINPP1, MITF, MIURF, MKKS, MKLN1, MMACHC, MMGT1, MMP12, MON1A, MORC3, MOSPD1,
MPC1, MPRIP, MPV17L2, MPZ, MPZL1, MRM1, MRPL34, MRPL44, MRPL47, MRRF, MRS2, MRTFA, MSANTD4, MSLN, MT1E, MTAP, MTCH1, MTERF4, MTFR1, MTM1, MTMR2, MTMR6, MTRF1L, MTTP, MUC19,
MVB12A, MVP, MXD1, MYBPHL, MYCBP, MYH9, MYL9, MYO18A, MYO1E, MYO9B, MYPOP, MYT1, N4BP1, NAA10, NAA30, NAALADL2, NAE1, NAP1L5, NARS1, NAT9, NCAM1, NCAPG, NCBP2, NCEH1, NCF4,
NCKAP1, NCKAP5L, NCLN, NCOA4, NDRG3, NDUFAF4, NDUFS8, NECTIN4, NEK9, NETO2, NEU4, NF2, NFE2L2, NFKB2, NFKBIE, NFRKB, NFU1, NFYC, NIBAN2, NIPA1, NIPSNAP1, NKAPD1, NLGN3, NMT1, NOL4,
NOTCH1, NOTCH3, NOXO1, NPLOC4, NPM2, NR1H2, NR2F6, NRBF2, NRBP2, NRK, NRSN2, NSDHL, NSFL1C, NSRP1, NSUN4, NT5C3B, NT5DC2, NTN4, NUDCD3, NUDT19, NUDT22, NUP43, NUP58, NUP85, NUPR1,
NUPR2, ODF2L, OGFOD1, OPN3, OR2A7, OR6C6, OSBP, OSBPL3, OSTM1, P2RX6, P3H1, PACC1, PADI1, PAG1, PALMD, PALS1, PAMR1, PANK2, PANK3, PARD3B, PARG, PARL, PARP10, PARP3, PAX7,
PCBP4, PCCA, PCCB, PCDH1, PCDHB11, PCDHGA5, PCDHGB5, PCLO, PCNX2, PCSK7, PDCD10, PDCD6, PDE12, PDE4B, PDE7A, PDGFA, PDHB, PDIA5, PDSS2, PEMT, PEPD, PES1, PEX5, PEX6, PFKFB2,
PGAP2, PGK1, PGLS, PHETA2, PHF24, PHF6, PHIP, PHKA1, PHLDA2, PIBF1, PIGH, PIGK, PIK3R3, PIKFYVE, PILRA, PINK1, PITHD1, PITPNB, PITPNM1, PITRM1, PJA1, PKN2, PLA2G2A, PLAA, PLAAT1,
PLCXD2, PLEKHA1, PLEKHA8, PLEKHB2, PLIN4, PLK2, PLK3, PLOD1, PLS1, PMS2, PNCK, PNPLA6, PNPLA8, POFUT4, POGLUT1, POLDIP3, POLG2, POLH, POLR1D, POLR2H, POLR2M, POLRMT, POMGNT1, POMGNT2, PPAN-P2RY11,
PPARGC1A, PPARGC1B, PPFIA1, PPFIBP1, PPIC, PPID, PPIP5K2, PPME1, PPP1R12C, PPP1R13L, PPP1R7, PPP6R1, PPTC7, PRAG1, PRDM1, PREPL, PRKAA2, PRKAR1B, PRKAR2A, PRKCB, PRMT2, PROC, PROSER1, PRPF40A, PRPF40B,
PRPS1L1, PRPSAP1, PRRC2A, PRRG1, PRSS23, PRSS27, PSMB3, PSMD13, PSMD2, PSME3IP1, PSMF1, PSORS1C1, PTCH1, PTCHD1, PTCHD4, PTGES3L-AARSD1, PTK7, PTPN12, PTPN14, PTPRF, PTPRK, PTPRM, PTPRZ1, PUDP, PUM1,
PUS3, PUSL1, PXK, QARS1, QRICH2, RAB11FIP1, RAB23, RAB3GAP1, RAB6A, RAB7A, RABEPK, RADX, RALA, RALGAPB, RALGPS1, RALY, RANBP9, RANGRF, RAP1GDS1, RAP2B, RAPGEF5, RARRES1, RARRES2, RASAL2, RASSF6,
RASSF7, RBCK1, RBFOX2, RBL2, RBM11, RBM34, RBM41, RBM7, RBMS2, RC3H2, RDH10, RDH13, RECQL, RELA, RELCH, RELL2, RELT, REP15, RETSAT, REXO1, REXO2, REXO4, RGL3, RGS14, RHBDD1,
RHBDF2, RHOG, RHOT1, RIC1, RIGI, RILPL1, RIOK2, RIOX2, RLF, RLIG1, RLIM, RNASEH2A, RNF10, RNF11, RNF111, RNF126, RNF128, RNF141, RNF144B, RNF170, RNF19B, RNF216, RNF38, RNFT1-DT, RNGTT,
RPAP1, RPE, RPGRIP1L, RPL15, RPL22L1, RPL23, RPL35A, RPP14, RPS10-NUDT3, RPS19BP1, RPS4X, RPS6KC1, RPTOR, RRAGC, RRN3, RSF1, RSPH14, RSPRY1, RTCB, RUFY4, RUNX1, RWDD4, RYR2, SACK1F, SACM1L,
SAMD4B, SAMSN1, SAP30L, SAR1A, SAYSD1, SBDS, SBF1, SBF2, SCAF4, SCLY, SCMH1, SCYL2, SDC1, SDF4, SDHA, SDHAF3, SEC14L5, SECTM1, SELENOF, SELENOH, SELENOK, SELENOT, SENP2, SENP5, SEPTIN14,
SEPTIN6, SEPTIN9, SERAC1, SERP1, SERPINB10, SERPINE1, SETD6, SFMBT1, SFT2D1, SGCD, SGTA, SH2B1, SH2D3A, SH2D4A, SH3BGRL3, SH3BP4, SH3GLB1, SHB, SHC3, SHFL, SHPRH, SIAH1, SIGMAR1, SIK2, SINHCAF,
SIPA1, SIPA1L3, SKIC3, SLC10A3, SLC10A5, SLC12A4, SLC12A8, SLC16A5, SLC17A5, SLC18B1, SLC1A4, SLC20A2, SLC25A17, SLC25A19, SLC25A33, SLC25A41, SLC27A1, SLC27A5, SLC2A11, SLC2A9, SLC30A1, SLC30A7, SLC35A3, SLC35E1, SLC35F6,
SLC37A3, SLC38A1, SLC38A12, SLC38A7, SLC43A3, SLC45A3, SLC45A4, SLC46A3, SLC4A11, SLC51A, SLC51B, SLC6A9, SLC71A1, SLFN12, SLFN13, SLFN5, SLMAP, SLPI, SMAD1, SMAD2, SMAP1, SMAP2, SMIM11, SMIM12, SMIM17,
SNAPC3, SND1, SNRK, SNRPD3, SNU13, SNURF, SNX12, SNX18, SNX25, SNX3, SOAT1, SOCS5, SON, SP6, SPAG1, SPAG16, SPATC1L, SPECC1L, SPIRE1, SPNS2, SPRTN, SPRY1, SPRY4, SPTAN1, SPTLC3,
SQSTM1, SREBF2, SRFBP1, SRP19, SRP68, SRP9, SRPK1, SRXN1, SSH2, SSR3, SSU72, ST14, ST3GAL3, ST6GAL1, STAT6, STIM1, STIMATE, STK24, STK4, STOML2, STRIP2, STRN4, STX19, STX3, SUCLA2,
SUGT1, SULT1E1, SUN1, SUZ12, SWAP70, SYNGAP1, SYNJ1, SYNM, SYT9-AS1, TACC2, TACSTD2, TAF1D, TAF5L, TAFAZZIN, TANK, TAOK3, TARBP1, TASOR, TBC1D20, TBC1D22B, TBCCD1, TBL1XR1, TBX19, TCAIM, TCF20,
TCIRG1, TCN2, TDRD12, TEAD3, TENT2, TENT4B, TEP1, TES, TFAM, TFAP2A, TFB2M, TFCP2, TFEB, TFPT, TFRC, THAP12, THBS1, THEMIS2, TICAM1, TIMM17A, TIMM8B, TIPARP, TLCD4-RWDD3, TLE4, TLE6,
TLN1, TM4SF1, TM4SF4, TM9SF2, TMBIM1, TMC1, TMC5, TMC6, TMC7, TMED4, TMED5, TMED7, TMEM106A, TMEM120B, TMEM123, TMEM140, TMEM147, TMEM178A, TMEM217, TMEM230, TMEM240, TMEM33, TMEM41A, TMEM44, TMEM50A,
TMEM63A, TMEM70, TMEM9B, TMPRSS2, TMX2, TMX3, TNFRSF10A, TNFRSF12A, TNFSF10, TNFSF13, TNFSF15, TNNC1, TNNI3, TNXB, TOMM20, TOMM34, TOMM70, TP53AIP1, TPD52, TPM1, TPMT, TPRG1L, TPST2, TPTE2, TRAF1,
TRAF4, TRAK2, TRAM1, TRAPPC10, TRAPPC8, TREX2, TRIB2, TRIB3, TRIM16, TRIM21, TRIM26, TRIM29, TRIM4, TRIM63, TRIP10, TRIP12, TRIP6, TRMT10B, TRMT6, TRMU, TRPV6, TSLIG3A, TSPO, TTBK2, TTC17,
TTC19, TTC9B, TTLL12, TTYH3, TUBG2, TUBGCP4, TUBGCP5, TYK2, TYW1, UBA3, UBE2D4, UBE2G2, UBE2H, UBE2O, UBL4A, UBL5, UBQLN4, UBR4, UBTD1, UCHL1, UCK1, UGT1A6, UNC5A, URB1, URB2,
UROD, UROS, USB1, USP4, USP53, USP54, UTP25, UTP6, UVRAG, UXS1, VAMP3, VAMP7, VARS1, VASP, VAT1, VBP1, VDAC1, VDAC3, VDR, VEGFA, VEPH1, VILL, VPS13C, VPS16, VPS26C,
VPS35, VPS37B, VPS41, VPS4B, VPS50, WASL, WBP11, WDFY2, WDR35, WDR45B, WDR90, WEE2, WLS, WNT5A, WNT7B, WNT9A, WWC1, XDH, XPO6, YAP1, YBEY, YDJC, YIF1A, YIPF6, YJU2B,
YOD1, YPEL5, YWHAB, YWHAG, ZBED3, ZBED4, ZBED8L, ZBTB24, ZBTB44, ZBTB48, ZBTB5, ZC2HC1C, ZC4H2, ZCCHC17, ZCCHC7, ZDHHC21, ZDHHC3, ZDHHC5, ZFAND1, ZFAND3, ZFAND5, ZFP28, ZFP36L1, ZFP37, ZFP91,
ZFR, ZIM3, ZMAT3, ZMPSTE24, ZMYM3, ZMYND19, ZNF106, ZNF148, ZNF175, ZNF22, ZNF223, ZNF225, ZNF274, ZNF284, ZNF300, ZNF329, ZNF35, ZNF365, ZNF382, ZNF391, ZNF420, ZNF426, ZNF428, ZNF451, ZNF461,
ZNF470, ZNF501, ZNF503, ZNF512, ZNF513, ZNF529, ZNF532, ZNF540, ZNF546, ZNF554, ZNF559-ZNF177, ZNF571, ZNF573, ZNF574, ZNF577, ZNF582, ZNF583, ZNF584, ZNF585B, ZNF598, ZNF644, ZNF649, ZNF662, ZNF672, ZNF684,
ZNF71, ZNF717, ZNF773, ZNF800, ZNF836, ZNF883, ZNF90, ZNHIT3, ZNHIT6, ZSCAN12, ZSCAN20, ZSCAN21, ZSCAN23, ZSCAN29, ZSCAN30, ZSWIM7, ZYX

Decreased expression (649):
A4GALT, ABCB4, ABHD2, ABTB1, ABTB3, ACKR3, ACSS3, ADAM2, ADAMTS19, ADAMTS9, ADAMTSL3, ADCY1, ADCY5, ADCY9, ADGRG2, ADGRV1, AEBP1, AFF2, AGR3, AK7, AK9, AKAP12, ALDOC, ALPL, AMPH,
AMZ1, ANGPT1, ANKRD18B, ANKRD6, ANO2, ANO5, ANOS1, ANTXR2, AP1S2, AP4B1, APELA, APOA1, APOD, APPBP2, APRT, ARHGAP33, ARHGAP36, ARHGAP44, ARHGDIG, ARHGEF40, ARL5B, ARMCX1, ARNT2, ARTN, ASCL1,
ASCL2, ASPNAT, ASTN1, ATP5MC1, ATXN7, B3GALT5, B4GALNT1, BAMBI, BARX1, BASP1, BBS10, BCAS3, BCAT1, BCHE, BCL2L10, BEND7, BEST4, BEX3, BEX5, BIRC7, BLVRA, BMP7, BMPER, BMPR1B, C12orf42,
C12orf56, C16orf96, C17orf100, C19orf81, C1orf53, C2CD4C, C3orf70, C3orf80, C5AR2, C8orf48, CA4, CABYR, CACNA1H, CACNA2D1, CACNB4, CACNG6, CALCR, CALHM6, CAMK2B, CBFA2T3, CCDC117, CCDC170, CCDC184, CCDC74A, CCDC74B,
CCDC83, CCDC88B, CCDC92B, CD1D, CD300LF, CD8A, CDH11, CDH12, CDH18, CDH19, CECR2, CEP112, CFAP300, CFAP46, CFAP52, CFAP90, CFH, CFHR5, CHCHD5, CHD3, CHGA, CHN1, CHST10, CHST14, CLPSL1,
CLPSL2, CLSTN2, CNNM1, COL27A1, COL2A1, COL4A3, COL4A4, COL5A1, COL5A3, COPB1, CORO2B, CPE, CPPED1, CRABP1, CRACR2A, CRISPLD1, CRYL1, CSRP2, CT45A10, CTF1, CTPS2, CTSL, CXCL12, CYP46A1, CYP4F22,
DCAF7, DCPH1, DDX43, DECR1, DENND2C, DHRS2, DIO3, DIRAS2, DLC1, DLX1, DLX5, DMRT2, DMRT3, DNAH5, DOCK10, DPYSL4, DPYSL5, DSCAM, DSCAML1, DUSP9, DYNLL2, DYNLT2, EBF3, ECHDC3, EGF,
EGR3, EIF5AL1, ELFN1, ELMO1, EMCN, EMID1, EML1, EN2, ENPEP, ENPP2, EPDR1, EPHA3, ERG, ERICH2, ESR1, EVL, EYA1, FAM149A, FAM167A, FAM181B, FAM184B, FAM78B, FBP1, FBXO4, FBXO6,
FCN3, FEZF1, FKBP11, FLT3, FOXN1, FREM2, FSTL5, FUT4, FXYD6-FXYD2, GABRA1, GABRB2, GABRD, GABRG2, GASK1A, GBE1, GDAP1, GDF11, GFRA1, GLB1L2, GLG1, GMPR, GNG13, GP2, GPC3, GPC5,
GPC6, GPHA2, GPR135, GPR139, GPR173, GPR37, GPR37L1, GPR63, GPR65, GPR68, GPRIN3, GPSM1, GPX2, GPX3, GREB1, GRID1, GRIK3, GRPR, GSC, GULP1, H2AC11, H2AC20, H2AX, H3-3B, HACD1,
HCK, HDAC11, HEATR6, HEYL, HHIPL2, HID1, HLA-DRB5, HNF4G, HOXB6, HOXC8, HOXC9, HOXD1, HOXD12, HPGD, HRH2, HRH3, HS3ST5, HSPB8, HTATIP2, HTR1F, HTRA1, ICA1L, IGDCC3, IGF1R, IGF2,
IGSF1, IL20, INSIG1, IPO4, ITFG2, ITGA7, ITIH2, ITPKA, JHY, KALRN, KBTBD11, KCND2, KCNF1, KCNH2, KCNJ3, KCNJ8, KCNK13, KCNK6, KCNMB4, KCNU1, KCTD12, KCTD21, KDELR3, KIF12, KITLG,
KLHL14, KLK12, KNDC1, KRT24, KRT8, LEF1, LINC02798, LONRF1, LONRF2, LPAR6, LRATD1, LRFN5, LRRC15, LTBP4, LUZP2, LYZL2, LZTS1, MAB21L3, MACROH2A2, MALRD1, MAP3K3, MAP6, MAPK10, MARCHF10, MARVELD1,
MAT1A, MATK, MB, MBTPS1, MCHR1, MCHR2, MCRS1, MDGA2, MDP1, MED12L, MEIS3, METTL1, MGAT5B, MKS1, MKX, MMP28, MMP9, MPPED2, MRC2, MRGPRF, MRPL57, MSI1, MSI2, MTG1, MTHFD1,
MTMR7, MTSS1, MUC3B, MZT2B, N4BP2, NCOA3, NCR3LG1, NDRG2, NDST4, NEB, NECAB1, NELFCD, NEO1, NFATC1, NHLH2, NKAIN1, NME2, NMNAT3, NOD2, NOS1AP, NPAS3, NPL, NPTXR, NR5A2, NRCAM,
NUCKS1, NUDT7, NUP210L, ODAD2, ODAM, OGG1, OLFM1, ONECUT1, OOEP, OPRD1, OR4A47, OR4D9, OR8A1, OR8G3, OR8G5, OSGIN1, OTULINL, P2RX2, PABPC4L, PALM, PARD6B, PAX5, PCBP3, PCDH10, PCDH18,
PCDH9, PCDHA1, PCDHA3, PCDHA7, PCDHB12, PCDHB16, PCDHB3, PCDHB6, PCDHB7, PCDHB8, PCDHGA1, PCDHGA2, PCDHGA3, PCDHGA8, PCDHGB7, PCP4L1, PDCL3, PDE6B, PDHX, PDK4, PDLIM3, PDZD4, PFDN4, PGLYRP2, PGM5,
PGR, PHF10, PHYH, PI15, PIP4P2, PIR, PISD, PITX2, PKIA, PLA2G4A, PLIN5, PLPPR5, PMF1-BGLAP, POTEI, POU3F2, POU6F2, PPM1D, PPM1J, PPM1N, PPP1R2, PPP2R3B, PPP3CA, PPP4R4, PRDM16, PREX1,
PRMT6, PROS1, PRPH2, PRTG, PSMA7, PSMB4, PSMD4, PSMD6, PTPN18, PTPRN2, PTPRQ, PVALB, PXMP2, PYCARD, QSOX1, RAB30, RAB32, RAB39B, RAD51C, RADIL, RAI2, RAMP1, RAMP3, RBBP7, RBM24,
RECQL4, RETREG1, RFTN1, RGS17, RGS22, RGS8, RHBG, RHCG, RIBC2, RIMKLA, RIMS1, RMI2, RMND1, RNASE7, RNF180, RNFT1, RORC, RPRM, RPS6KB1, RRAS, RSBN1, S100A13, SACS, SATB1, SCN5A,
SCUBE2, SDK1, SECISBP2, SELENOM, SEMA6A, SEMA6D, SENP8, SEPTIN8, SERPINA1, SERPINA4, SERPINA5, SETMAR, SFTPD, SFXN2, SGCG, SH3BP5, SIAE, SIAH3, SIGLEC10, SIMC1, SIVA1, SKA2, SKAP1, SLC12A5, SLC16A7,
SLC1A2, SLC22A31, SLC25A18, SLC25A48, SLC30A3, SLC35E3, SLC4A10, SLC52A1, SLC7A2, SLCO1A2, SLCO4C1, SLIT3, SLITRK1, SLITRK3, SMAD9, SMC1A, SMG6, SMIM32, SMOC2, SMTNL2, SNCG, SNRNP25, SOAT2, SORCS1, SOX2,
SOX3, SOX5, SPA17, SPAG6, SPAG7, SPESP1, SPI1, SPMAP2, SPSB4, SQLE, SRR, SRRM3, ST8SIA4, STK31, STMN3, STON1, STXBP5L, SULF1, SUPT4H1, SYNE1, SYNPO2, SYT1, SYT10, SYT3, TACO1,
TAFA5, TBC1D8B, TBL1X, TBX2, TCAF2, TCF24, TCFL5, TEDC1, TELO2, TENM3, TESC, TGFB1I1, THOC6, THOC7, THRSP, TIGD7, TIMELESS, TLK2, TLR2, TMCC3, TMEM107, TMEM143, TMEM150C, TMEM163, TMEM178B,
TMEM213, TMEM229B, TMEM255B, TMEM256, TMEM26, TMEM64, TMSB15B, TMT1B, TNFRSF18, TNNC2, TPI1, TPSG1, TPTE, TRAPPC1, TRERF1, TRIM37, TRMT112, TRNT1, TRPC1, TRPC6, TSPAN12, TUBA1A, TUBD1, UBASH3A, UBE2QL1,
UGT3A2, ULK2, UNC5C, UPK2, USP27X, USP32, VASH1, VEZF1, VSX1, VWC2L, WFDC2, WIPF1, WNT16, WNT3A, XG, XYLT1, ZDHHC12, ZDHHC2, ZDHHC22, ZNF541, ZNF618, ZNF723, ZNF804B, ZSWIM5

Gene list: GSE157383_3_v_2_abemaciclib_human
mcf7 dmso cell line breast carcinoma treamtent length 7 days vs mda mb abemaciclib 7 days (replicate cell line breast carcinoma treamtent length (RummaGEO, )
Study: GSE157383
Link: https://rummageo.com/term-search?q=GSE157383
